Organism: Homo sapiens
Source: Enrichr library Sciplex Drug Perturbation Signatures 2025
Set type: genes differentially expressed after treatment with a drug or compound
Resource: https://jaspar.elixir.no/

Up-regulated or higher (497):
AAK1, ABAT, ABCC1, ABHD2, ACTG1, ACTN1, ACTR3, ADNP2, AHSA1, ALCAM, AMIGO2, AMZ1, ANAPC11, ANKRD17, ANKRD44, ANLN, ANP32B, ANXA2, ANXA7, AP2S1, AP5M1, APOD, APP, ARB2A, ARHGAP10,
ARHGAP5, ARHGDIA, ARID1A, ARID5B, ARIH1, ARL15, ARPC2, ARPC5, ARPP19, ARSD, ASXL1, ATG7, ATIC, ATP1B3, ATP2B1, ATP2C2, ATP5F1B, ATP5MF, ATP9A, ATP9B, ATRX, ATXN10, ATXN7, AUP1, BASP1,
BBLN, BCAS3, BCL2L1, BCR, BMERB1, BMP7, CADM1, CALM1, CALM2, CAPNS1, CASZ1, CBFA2T2, CCDC142, CCDC146, CCNI, CCSER1, CD63, CDC42, CDR2, CENPB, CEP15, CEPT1, CGN, CHFR, CHML,
CIB1, CLIC3, CLTA, CMC1, CNOT1, COG8, COX7A2, CPSF1, CRABP2, CRTC1, CSDE1, CSNK1A1, CSNK1D, CSRP1, CST3, CUL1, CYBA, CYBC1, DAAM1, DCDC2, DCP1A, DDB1, DENND5A, DHCR24, DHX33,
DHX8, DIP2B, DLG5, DLGAP4, DMPK, DNPEP, DSPP, DSTN, DSTYK, ECHS1, ECPAS, EDF1, EEA1, EEF1A2, EEIG1, EGR3, EHMT1, EIF1, EIF2AK2, EIF2AK3, EIF2B2, EIF4B, EMP2, ENTREP1, EPC1,
ETFA, EXOC4, EXOC5, EZR, FAM120A, FAM222B, FAM234A, FBXL15, FBXW11, FLNA, FNDC3A, FOSL2, FOXJ3, FOXK2, FOXO3, FREM2, FTL, FXYD3, G3BP1, GAPDH, GAPVD1, GART, GATA3, GDE1, GID8,
GIGYF2, GIPC1, GLYR1, GNA13, GNAQ, GPHN, GPRC5A, GPRIN1, GSPT1, GSR, GSTO2, H1-10, H3-3B, HDGFL3, HEATR6, HECTD1, HECW2, HELZ2, HERC6, HIF1A, HIVEP1, HMCN1, HNRNPF, HOMER2, HS2ST1,
HS3ST3A1, HSP90AA1, HSP90AB1, HSPA4, HSPA9, HSPB1, HSPD1, HUWE1, ID3, IER3, IFI27, IFI6, ILRUN, INF2, INPP4B, INTS1, IPO4, IPO7, IST1, ITGB1, JAK1, JMY, JUP, KANK2, KDELR1,
KIAA0319L, KIF2A, KPNA2, KPNA4, KRT19, KRT8, KRT80, LACTB2, LGALS3, LITAF, LMCD1, LMX1B, LOC112694756, LRMDA, LRRFIP1, LSM3, LSM4, LY6E, MAP4, MAPK1IP1L, MAPK9, MAPKAP1, MAPKAPK5, MARCHF7, MARVELD2,
MAST2, MBNL1, MBTD1, MCCC2, MDK, MDM2, METRNL, METTL26, MFGE8, MGLL, MGME1, MLXIP, MPP2, MRPL13, MSH6, MSRB2, MTA3, MUC16, MUSK, MYH9, MYO1B, MYO1E, MYOF, MZT2A, NBEAL1,
NCKAP5, NDUFB7, NEBL, NEDD9, NEK4, NELFCD, NFATC2, NFIB, NHP2, NIPBL, NOB1, NR2F2, NR4A1, NRCAM, NT5C2, NUFIP2, OGA, OSBPL8, OTUD5, PATJ, PAWR, PCED1B, PCLAF, PCLO, PDCD4,
PDE8A, PDLIM5, PFN1, PGCKA1, PHACTR4, PIP5K1A, PKP4, PLCB1, PMEPA1, PNPT1, POLR1A, POTEF, PPDPF, PPL, PPM1D, PPP1R12A, PPP2R2A, PRDX4, PRKAR2A, PRR11, PRSS8, PSMA4, PSMB2, PSMD1, PSMD4,
PSMD6, PTK2, PTMA, PTPN3, PTPRF, PTPRG, PTPRK, PTTG1IP, QKI, R3HDM2, RAB10, RAB1A, RAB25, RAB31, RAB35, RALA, RAN, RBMX, RERE, REV3L, RHOB, RHOBTB3, RIGI, RMND5B, RNF213,
ROCK1, RPL10A, RPL11, RPL12, RPL15, RPL19, RPL23A, RPL27, RPL27A, RPL28, RPL29, RPL30, RPL32, RPL37, RPL37A, RPL7, RPL7A, RPL8, RPLP0, RPLP1, RPS11, RPS15, RPS16, RPS17, RPS19,
RPS2, RPS20, RPS23, RPS24, RPS27, RPS28, RPS29, RPS3, RPS5, RPS6, RPS9, RPSA, RRM2B, RSF1, RSL1D1, RSL24D1, SAMD8, SCRN1, SEC24A, SELENOF, SEPHS2, SEPTIN6, SERBP1, SERINC5, SERPINA3,
SET, SF3B2, SFPQ, SFTPA2, SGCG, SGMS1, SH3GL1, SHROOM2, SHROOM3, SIMC1, SIPA1L2, SKIL, SLA2, SLC25A25, SLC25A33, SLC29A2, SLC2A4RG, SLC35A4, SLC35B4, SLC35D2, SLC38A1, SLC39A6, SLC7A5, SLC7A6, SLTM,
SMARCA4, SMARCC1, SMC6, SMYD2, SNTB2, SOX4, SPATA2L, SPRED2, SPTSSB, SRGAP1, SRPK2, SRRM1, SRRM2, SSR4, STAMBP, STARD7, STAT6, STIL, STK38L, STOM, SUMO2, SVIL, SZRD1, TAF1, TANC2,
TBC1D15, TCEA1, TCF7L2, TCFL5, TGFB2, THADA, THSD4, TLK2, TMED10, TMEM141, TMEM150C, TMEM170A, TMEM205, TMEM43, TMEM87B, TMPRSS4, TMSB10, TNFRSF21, TNPO2, TNRC6B, TOP2B, TOR1AIP1, TPM4, TRAM2, TRIM28,
TRIM37, TRIM56, TRIR, TSC22D2, TTC28, TTF1, TUBB4B, TUFT1, TULP4, TXNIP, UACA, UBA52, UBE2E1, UBL4A, UBN2, UBXN4, UBXN7, UQCC1, UQCRQ, USP42, VAV3, VCL, VIRMA, VKORC1, VMP1,
VRK2, WDR20, WDR45, WDR89, WEE1, WWP2, XPO1, XPO6, YME1L1, YWHAB, YWHAZ, ZBTB1, ZBTB37, ZC3H13, ZCRB1, ZFR, ZMYND8, ZNF148, ZNF804B, ZNHIT1, ZNRF1, ZZZ3

Down-regulated or lower (498):
ABCA12, ABCA5, ABCB9, ABHD18, ABTB2, ACAP2, ACTN4, ACTR1A, ADAMTS19, ADCY9, ADGRV1, ADNP, AFDN, AGAP1, AGAP3, AGO2, AGO3, AGR2, AHI1, AHNAK, AK1, AKAP11, AKAP13, AKAP9, ALDH7A1,
ALG3, AMBRA1, ANKIB1, ANKRD11, ANKRD26, ANKRD50, AOPEP, APBB2, APPBP2, ARFGEF3, ARID2, ARID4B, ASAP1, ASH1L, ATAD2, ATP2B4, ATP6V1E1, ATRAID, ATXN2, AUTS2, AZIN1, BAZ1A, BAZ2B, BBX, BCAS1,
BCL2L11, BCLAF1, BICD1, BICDL2, BLTP1, BMPR1A, BMPR2, BPTF, BRIP1, BTBD7, BTBD9, CA12, CACNG4, CALCR, CAMTA1, CAPZA1, CASK, CCND1, CCNY, CD58, CDC42BPB, CDK12, CDK17, CELSR1, CELSR2,
CEMIP2, CENPF, CERS4, CHD1L, CHD3, CHD4, CHD6, CHD7, CKAP5, CLDN7, CNKSR3, CNOT2, COX4I1, COX6C, CPA6, CPLANE1, CPSF6, CREBBP, CRK, CTBP2, CTCF, CTNND2, CTSD, CYB5B, CYTH1,
DCAF10, DCAF7, DCLK1, DCPH1, DCTN5, DDR1, DDX46, DDX56, DGKE, DHDDS, DHTKD1, DIDO1, DIP2A, DIP2C, DLG1, DLGAP3, DNAJC1, DNAJC7, DNM2, DOCK1, DOCK4, DPP8, DPP9, DSCAM, DTNB,
DYRK1A, E2F3, EDA, EEF1B2, EFTUD2, EIF3H, EIF4G3, EIF5B, ELAPOR1, ELOF1, ELOVL2, EMSY, ENAH, ENO1, EPB41L5, EPHA4, EPS15L1, ERBB4, ESR1, ESYT2, EVL, EXOC6B, EXOSC1, FAF1, FANCC,
FARSB, FASN, FBXO42, FDPS, FKBP5, FLNB, FNBP1, FOCAD, FRMD5, FRYL, FUS, FZR1, GAN, GATAD2A, GATAD2B, GDI2, GFRA1, GLE1, GLRA3, GMPS, GNB2, GNGT1, GOLGB1, GPATCH8, GPC6,
GREB1, GRHL2, GSK3B, GULP1, HACD2, HECTD4, HERC1, HERC4, HIP1, HIVEP3, HMGN1, HNRNPK, HOOK2, HSP90B1, IDH2, IGFBP5, ILF3, INTS6, INTS7, IQANK1, IQCE, ITGB4, ITPR2, ITPRID2, JARID2,
KANSL1, KATNIP, KDM1A, KIF11, KIF4A, KMT2A, KMT2E, KRCC1, KTN1, LGALS8, LIN52, LIN7A, LLGL2, LMBR1, LMNA, LMTK2, LONP2, LPCAT1, LRIG2, LRP1B, LRPPRC, LRSAM1, LSG1, LUC7L, MACF1,
MACROD2, MALRD1, MAML3, MAP2K1, MAP3K5, MAPK8, MARK2, MARK3, MAST4, MBTPS1, MCM10, MECOM, MECP2, MED13, MED13L, MGAT4A, MGAT5, MGMT, MIA2, MKI67, MLEC, MMP16, MPHOSPH9, MPZ, MSH2,
MSI2, MXD4, MYB, MYDGF, MYO16, MYO19, MYO9A, MYSM1, MZT2B, N4BP1, NCAM2, NCAPD2, NCKAP1, NCOA1, NCOA2, NCOR2, NF1, NFAT5, NFATC2IP, NHERF1, NOS1AP, NPAS3, NPM1, NQO1, NR3C1,
NR6A1, NRAS, NRDC, NRG3, NRIP1, NRP1, NSD2, NUP155, NUP205, ORC5, OS9, OSBPL10, P3H4, PAPSS2, PARD3, PARD6B, PBX1, PBX3, PCDH7, PCNT, PCNX4, PDE7A, PDS5B, PDSS2, PDZRN3,
PFKL, PGR, PHF21A, PHTF2, PI4KA, PITPNC1, PKIB, PLEKHA5, PLEKHA7, PLK2, PLXNA4, POLK, POLR3C, POM121C, PPP1CA, PPP3CA, PPP6R2, PPP6R3, PRICKLE2, PRIM2, PRKAA1, PRKAB2, PRKCA, PRKCE, PRKD1,
PRLR, PRPF40B, PRRC2B, PRSS23, PSMD12, PTBP2, PTBP3, PTGES2, PTGES3, PTPN1, PTPRJ, PUM2, PXDN, RAB2A, RAB7A, RABGAP1, RAD51B, RAD9A, RALGAPA1, RALGPS2, RASEF, RASSF8, RBBP4, RBL1, RBL2,
RBM39, RBPJ, RC3H2, RDH11, RERG, REV1, RFWD3, RHOD, RNF130, RNF169, RNF24, ROBO1, RORA, RPRD2, RPTOR, RSRC2, RTN4RL1, RXRA, RYK, SAE1, SATB2, SCAF11, SCAF8, SCD, SCFD1,
SCYL2, SEC11A, SEC16A, SEL1L, SEMA3C, SEMA4B, SENP1, SENP6, SEPTIN7, SERINC3, SETD1B, SETD2, SETDB1, SF3B3, SFI1, SGO1, SHANK2, SHLD2, SIN3A, SKA2, SLC16A6, SLC16A7, SLC24A3, SLC25A1, SLC25A2,
SLC25A24, SLC25A29, SLC35F5, SLC4A10, SLC7A2, SLC9A2, SLCO3A1, SLX4IP, SMC4, SMC5, SMURF1, SMYD3, SNRPD2, SNX6, SOS1, SOS2, SPAG9, SPATS2, SPATS2L, SPG21, SPINT2, SPTLC2, SSB, ST3GAL3, STC2,
STRBP, SULF2, SUPT20H, SUPT5H, SYNE2, SYNRG, SYTL2, TAC4, TAF4, TANC1, TAOK3, TAPBP, TASOR2, TASP1, TATDN1, TBC1D5, TBK1, TCF25, TET2, TFF1, TIAL1, TM9SF4, TMBIM6, TMCC1, TMEM117,
TMEM245, TMEM64, TMPO, TMTC2, TNPO1, TNRC18, TOP2A, TRAPPC10, TRAPPC9, TRERF1, TRIO, TRPS1, TTLL10, TYW1, UBA2, UBAC2, UBAP2, UBE2E2, UBR1, UBR5, UGGT1, UPF2, USP32, USP9X, UST,
UTRN, VAPA, VCP, VDAC2, VEZT, VKORC1L1, VWA8, WWC1, WWOX, WWP1, XPR1, XRCC4, YJU2B, ZBTB2, ZBTB7A, ZFAND3, ZMYM2, ZNF609, ZNF627, ZNF638, ZNF721, ZRANB3, ZSWIM6

Gene list: MCF7 TMP195 10UM 24H
